Set: AB-02-CF97_10uM
Species: Homo sapiens
Database: Harmonizome dataset NIBR DRUG-seq U2OS MoA Box Gene Expression Profiles
Description: Dose=10uM, CaCCinh-A01, Calcium activated chloride channel 1 inhibitor targeting ANO1 (Novartis, 2898877)
Link: https://pubchem.ncbi.nlm.nih.gov/compound/2898877
Set type: drug perturbation
Association: gene-drug perturbation associations by differential expression of gene following drug perturbation
Measurement: gene expression by RNA-seq

Increased expression (16):
- TIMM8B (translocase of inner mitochondrial membrane 8 homolog B)
- SCNN1A (sodium channel epithelial 1 subunit alpha)
- MT2A (metallothionein 2A)
- RPS18 (ribosomal protein S18)
- MYL2 (myosin light chain 2)
- RPLP2 (ribosomal protein lateral stalk subunit P2)
- MT1E (metallothionein 1E)
- RPS16 (ribosomal protein S16)
- RPL18A (ribosomal protein L18a)
- MYL6 (myosin light chain 6)
- SERPINE1 (serpin family E member 1)
- RPS21 (ribosomal protein S21)
- RPS28 (ribosomal protein S28)
- RPL27 (ribosomal protein L27)
- MRPL52 (mitochondrial ribosomal protein L52)
- ZNF90 (zinc finger protein 90)

Decreased expression (5):
- HBEGF (heparin binding EGF like growth factor)
- ATP1B1 (ATPase Na+/K+ transporting subunit beta 1)
- IER3 (immediate early response 3)
- KRTAP2-3 (keratin associated protein 2-3)
- NPPB (natriuretic peptide B)
